# GSX1

Organism: Homo sapiens
Source: Harmonizome dataset CM4AI KOLF21J CRISPRi Gene Perturbation Atlas
Set type: gene perturbation
Association: gene-gene perturbation associations by differential expression of gene A following perturbation of gene B
Measurement: gene expression by RNA-seq

Increased expression (222):
MLIP, ABCA10, CALCA, STAB1, PTPN22, C2orf78, SPATA9, RPUSD1, LDHAL6A, TSLP, ASB4, GJB5, CETP, DNAJC28, KIF19, AIPL1, IZUMO3, CX3CL1, GFI1, P2RY8, SQOR, IRAG2, SLC22A16, VWC2L, ARSH,
GFAP, PLIN1, FAM156B, DSG3, OR2J3, PPFIA2, TRIM10, CD160, PGBDF, CDKN2B, LRG1, NPIPA3, AVPR1A, MISP, B3GNT6, ACOT12, MPL, HEPN1, TDO2, UBASH3A, OC90, PRSS36, SLC30A4, C19orf67, CA6,
SLC39A4, MYO1A, RFPL2, PTGER4, ZNF556, C1orf141, NR4A3, CIMAP1D, FMOD, TAF9B, TMPRSS3, BDKRB1, XKR3, ZNF705D, OR1R1, ARL14EPL, SLC22A8, OR2T8, CAPN9, IHO1, STPG3, CFAP206, H2BC3, GK3, CCN5,
CCN6, GIPC3, HBG2, SYT15, HNF1B, TLR9, IL6, ANXA10, SCN10A, CD48, VSX2, RLBP1, CFHR3, GPR52, MYOC, CDKN2A, DLK2, DLK1, SOAT2, IL16, FGFBP1, C9, TACR2, CNTFR, MS4A13,
OR52A5, SLC22A24, LOC102723971, COMP, VWA3B, RSPH10B, GABRR2, APOC4, CYSLTR1, C11orf91, DKK4, CST7, CSTA, GP2, RGSL1, ZBP1, OR56A4, CLEC4G, ZNF132, KRABD1, ZCCHC12, P2RX2, MZB1, GOLGA8N, CLEC18B,
PLA2G2A, SERPINB3, OR13G1, HMGB4, CLEC1A, RGS4, CD28, NR5A1, TSPYL6, AMN, IL9R, KCNV1, ANTXRL, IGF2, CCL27, ABCD2, ISLR2, MNX1, APOA5, GPD1, PLGLB2, MYLK4, GPBAR1, GCM2, NKPD1,
C4BPA, CIB4, MSLN, PIK3R6, BIN2, ANKRD2, PRSS57, CD33, ASCL2, TSPAN32, CYBB, MBOAT4, SOST, ALDH1A1, KRTAP13-2, RNF10, GAPVD1, WNT4, LRRIQ3, SLC11A2, DDB2, ATAD3A, NEK6, ZER1, ASAP2,
NSMCE1, MIX23, CDKN3, PRKCG, MYL3, FAM219B, MZT2B, AUH, RPRD2, CAMK2N2, CWF19L1, CHORDC1, EZH1, CD177, TTI2, MMAB, OR2A5, FADS3, KRABD3, ESRP2, HAPLN3, SLC9A6, RPL10, MARCHF9, SLC2A10,
CKS2, NES, MTHFD2L, AURKA, RPA2, EBF2, PDCL2, NPAP1, CD164L2, RNF17, YPEL4, ZW10, SLC71A1, CWC27, ITFG1, INTS6, RAB43, BTN2A1, KRTCAP3, AAGAB, VANGL1, EEF1B2

Decreased expression (112):
SHISAL2A, COL9A2, MEI1, NPM2, FSTL5, ACRBP, MS4A12, DKK2, ZFYVE19, PADI3, SLITRK3, GAB3, CLDN34, SPINK13, ADGB, NOD2, CFAP92, WNT16, GLIPR1L1, CSDE1, KLHL35, SPMAP2L, FGF23, SLC46A2, EPPIN,
TNNI1, OR2B6, TNR, THBD, RANBP3L, OR52N2, TUBA4B, ADRA2A, TMPPE, HPGDS, PLA2G2C, GLIS1, MRPL49, KLHL22, MAN2B2, TNKS2, NUTM2G, FRAT1, CEP192, OPA3, NAAA, MBD5, KIFC3, GCN1, STXBP4,
ARFIP1, LMBR1, SCN8A, GRIK2, LYG2, AMIGO1, TSR1, ADGRL3, PATJ, ZNF701, BMP8A, ACOT1, GPAT3, SERINC2, CD101, KRT19, ZBTB10, GADD45B, SMIM36, LYRM9, SLC35D3, GPRASP3, LHX6, RIPK4, SEZ6L,
TCIRG1, NATD1, CCDC62, DUSP3, PAMR1, SLC25A25, CYP2R1, ANK2, CTSK, CTDSPL, CHST3, ILF3, SPIN2A, CSNK1G3, RCAN2, TTC39C, CALCRL, CCDC88C, CPAP, SENP6, ECPAS, RAVER1, GPR171, RPS15A, C2CD4C,
SEMA6D, ZFPM2, INTU, NFKBIL1, MIMS1, STK32A, YWHAE, CORIN, TRIM58, NEGR1, WIF1, CLIP1
